# oxaprozin-863

Organism: Homo sapiens
Source: Harmonizome dataset CMAP Signatures of Differentially Expressed Genes for Small Molecules
Set type: small molecule perturbation
Association: gene-small molecule associations by differential expression of gene following small molecule perturbation
Measurement: gene expression by microarray

Increased expression (100):
ADAM11, ADAM17, AHCYL2, ANKRA2, AP1S2, APBA2, ASTN2, ATF3, ATP9B, C14orf93, CAMK1, CBFA2T2, CCNG2, CCP110, CD3D, CD44, CD55, CDC25C, CEP63, CHAC1, CLEC11A, CSNK1G1, DDIT3, DDIT4, DUSP1,
EDRF1, EGR1, EML2, ENGASE, ETV5, FNDC3A, FOXJ3, FZD1, GAB1, GNG4, GUSBP3, HDGFL3, HSPA1L, HSPA6, IFITM1, IFT74, IL12B, IPO8, IRS2, JUN, KIAA0040, KLHL24, KYNU, LGALS3BP, LIG4,
LINC00115, LPP, LYRM9, MBTD1, MCOLN3, MID1, MR1, MTARC2, MVP, MYL6, N4BP2L2, NDRG2, OAS3, PBXIP1, PDE9A, PDK1, PDLIM5, PGGT1B, PIN4, PRKAR2A, PROCR, PRPH, RPS6KA5, RUNX1, SC5D,
SH3BGR, SLC12A8, SLC23A2, SLC43A1, SLC7A11, SPRYD7, ST3GAL5, STAM2, STYK1, TBC1D5, TEX261, THNSL2, TLE2, TMEFF1, TMPRSS4, TRAF6, TXNIP, UBOX5, ZFP30, ZNF14, ZNF419, ZNF473, ZNF711, ZNF747, ZNF75D

Decreased expression (99):
- ACADSB (acyl-CoA dehydrogenase short/branched chain)
- ACTN4 (actinin alpha 4)
- ADGRE5 (adhesion G protein-coupled receptor E5)
- ALDH1A3 (aldehyde dehydrogenase 1 family member A3)
- ANKFY1 (ankyrin repeat and FYVE domain containing 1)
- ANKRD10 (ankyrin repeat domain 10)
- ARHGEF6 (Rac/Cdc42 guanine nucleotide exchange factor 6)
- ARRB1 (arrestin beta 1)
- ATAD3A (ATPase family AAA domain containing 3A)
- BAHCC1 (BAH domain and coiled-coil containing 1)
- CAMTA2 (calmodulin binding transcription activator 2)
- CLCF1 (cardiotrophin like cytokine factor 1)
- CLEC16A (C-type lectin domain containing 16A)
- COPS7A (COP9 signalosome subunit 7A)
- CUEDC1 (CUE domain containing 1)
- CYP26A1 (cytochrome P450 family 26 subfamily A member 1)
- DDX54 (DEAD-box helicase 54)
- DHRS3 (dehydrogenase/reductase 3)
- DNA2 (DNA replication helicase/nuclease 2)
- DNAJC11 (DnaJ heat shock protein family (Hsp40) member C11)
- EGR3 (early growth response 3)
- EMD (emerin)
- ERMAP (erythroblast membrane associated protein (Scianna blood group))
- FA2H (fatty acid 2-hydroxylase)
- FAM30A (family with sequence similarity 30 member A)
- FASTKD5 (FASTK mitochondrial RNA regulator 5)
- FCHSD2 (FCH and double SH3 domains 2)
- FKBP14 (FKBP prolyl isomerase 14)
- GATA4 (GATA binding protein 4)
- GNL3LP1 (G protein nucleolar 3 like pseudogene 1)
- GPRASP1 (G protein-coupled receptor associated sorting protein 1)
- IFT140 (intraflagellar transport 140)
- INHBB (inhibin subunit beta B)
- IRF2BP1 (interferon regulatory factor 2 binding protein 1)
- KAT2A (lysine acetyltransferase 2A)
- KAT2B (lysine acetyltransferase 2B)
- KDM5C (lysine demethylase 5C)
- KLF3 (KLF transcription factor 3)
- LAMA3 (laminin subunit alpha 3)
- LRP3 (LDL receptor related protein 3)
- LYPD3 (LY6/PLAUR domain containing 3)
- LZTR1 (leucine zipper like post translational regulator 1)
- MANEA (mannosidase endo-alpha)
- MAP6D1 (MAP6 domain containing 1)
- MATK (megakaryocyte-associated tyrosine kinase)
- MED15 (mediator complex subunit 15)
- MSMO1 (methylsterol monooxygenase 1)
- MTG1 (mitochondrial ribosome associated GTPase 1)
- MTSS2 (MTSS I-BAR domain containing 2)
- MUL1 (mitochondrial E3 ubiquitin protein ligase 1)
- NBEAL2 (neurobeachin like 2)
- NDE1 (nudE neurodevelopment protein 1)
- NDRG1 (N-myc downstream regulated 1)
- NLRX1 (NLR family member X1)
- NR2F6 (nuclear receptor subfamily 2 group F member 6)
- NT5C2 (5'-nucleotidase, cytosolic II)
- P2RY2 (purinergic receptor P2Y2)
- P2RY6 (pyrimidinergic receptor P2Y6)
- PARG (poly(ADP-ribose) glycohydrolase)
- PCNX4 (pecanex 4)
- PGP (phosphoglycolate phosphatase)
- PLA2G10 (phospholipase A2 group X)
- PRKRIP1 (PRKR interacting protein 1)
- PRMT7 (protein arginine methyltransferase 7)
- PRR15L (proline rich 15 like)
- PRSS22 (serine protease 22)
- PTCD2 (pentatricopeptide repeat domain 2)
- PTDSS2 (phosphatidylserine synthase 2)
- PTTG3P (pituitary tumor-transforming 3, pseudogene)
- REEP4 (receptor accessory protein 4)
- RGS16 (regulator of G protein signaling 16)
- SEMA4A (semaphorin 4A)
- SGPP1 (sphingosine-1-phosphate phosphatase 1)
- SLC12A5 (solute carrier family 12 member 5)
- SLC2A6 (solute carrier family 2 member 6)
- SLC38A10 (solute carrier family 38 member 10)
- SOBP (sine oculis binding protein homolog)
- SOX9 (SRY-box transcription factor 9)
- SP1 (Sp1 transcription factor)
- SPAG4 (sperm associated antigen 4)
- STARD5 (StAR related lipid transfer domain containing 5)
- SUV39H2 (SUV39H2 histone lysine methyltransferase)
- TCIRG1 (T cell immune regulator 1, ATPase H+ transporting V0 subunit a3)
- TFAP4 (transcription factor AP-4)
- TMA16 (translation machinery associated 16 homolog)
- TMEM183A (transmembrane protein 183A)
- TNFSF13 (TNF superfamily member 13)
- TRAPPC11 (trafficking protein particle complex subunit 11)
- TRMT2A (tRNA methyltransferase 2A)
- TRMU (tRNA mitochondrial 2-thiouridylase)
- TUBA3C (tubulin alpha 3c)
- TUBA3D (tubulin alpha 3d)
- XRCC3 (X-ray repair cross complementing 3)
- ZCCHC2 (zinc finger CCHC-type containing 2)
- ZNF268 (zinc finger protein 268)
- ZNF271P (zinc finger protein 271, pseudogene)
- ZNF586 (zinc finger protein 586)
- ZNF74 (zinc finger protein 74)
- ZSCAN31 (zinc finger and SCAN domain containing 31)
